Gene set: benzonatate-5435
Species: Homo sapiens
Database: Harmonizome dataset CMAP Signatures of Differentially Expressed Genes for Small Molecules
Set type: small molecule perturbation
Association: gene-small molecule associations by differential expression of gene following small molecule perturbation
Measurement: gene expression by microarray

Increased expression (99):
- ATP2B2 (ATPase plasma membrane Ca2+ transporting 2)
- SLC1A4 (solute carrier family 1 member 4)
- MPZ (myelin protein zero)
- IFNA10 (interferon alpha 10)
- FLT3 (fms related receptor tyrosine kinase 3)
- RASAL2 (RAS protein activator like 2)
- TICAM1 (TIR domain containing adaptor molecule 1)
- NPY4R (neuropeptide Y receptor Y4)
- ACTN2 (actinin alpha 2)
- FAM182B (family with sequence similarity 182 member B)
- BLNK (B cell linker)
- SH3PXD2A (SH3 and PX domains 2A)
- GPR39 (G protein-coupled receptor 39)
- IQSEC2 (IQ motif and Sec7 domain ArfGEF 2)
- LMF2 (lipase maturation factor 2)
- ZNF639 (zinc finger protein 639)
- PCM1 (pericentriolar material 1)
- LLGL1 (LLGL scribble cell polarity complex component 1)
- TBCD (tubulin folding cofactor D)
- CHRNA3 (cholinergic receptor nicotinic alpha 3 subunit)
- KCNAB1 (potassium voltage-gated channel subfamily A regulatory beta subunit 1)
- TGM2 (transglutaminase 2)
- MBD3 (methyl-CpG binding domain protein 3)
- DCN (decorin)
- FBXO21 (F-box protein 21)
- A4GNT (alpha-1,4-N-acetylglucosaminyltransferase)
- MEGF6 (multiple EGF like domains 6)
- GRIK5 (glutamate ionotropic receptor kainate type subunit 5)
- CD40LG (CD40 ligand)
- NRG1 (neuregulin 1)
- UBA7 (ubiquitin like modifier activating enzyme 7)
- COLEC10 (collectin subfamily member 10)
- OASL (2'-5'-oligoadenylate synthetase like)
- HIPK3 (homeodomain interacting protein kinase 3)
- PILRA (paired immunoglobin like type 2 receptor alpha)
- GK3 (glycerol kinase 3)
- MST1 (macrophage stimulating 1)
- STOML1 (stomatin like 1)
- SLAMF7 (SLAM family member 7)
- LRP2 (LDL receptor related protein 2)
- WSB1 (WD repeat and SOCS box containing 1)
- NF2 (NF2, moesin-ezrin-radixin like (MERLIN) tumor suppressor)
- XIST (X inactive specific transcript)
- ITPR1 (inositol 1,4,5-trisphosphate receptor type 1)
- FMO5 (flavin containing dimethylaniline monoxygenase 5)
- MS4A6A (membrane spanning 4-domains A6A)
- PHEX (phosphate regulating endopeptidase X-linked)
- ICAM5 (intercellular adhesion molecule 5)
- ADGRG1 (adhesion G protein-coupled receptor G1)
- ALDH3B1 (aldehyde dehydrogenase 3 family member B1)
- GNG13 (G protein subunit gamma 13)
- HDAC7 (histone deacetylase 7)
- SPTBN2 (spectrin beta, non-erythrocytic 2)
- HUWE1 (HECT, UBA and WWE domain containing E3 ubiquitin protein ligase 1)
- COL19A1 (collagen type XIX alpha 1 chain)
- RGS11 (regulator of G protein signaling 11)
- RASL11B (RAS like family 11 member B)
- RAD52 (RAD52 DNA repair protein)
- SNX1 (sorting nexin 1)
- TACC1 (transforming acidic coiled-coil containing protein 1)
- ITGA2B (integrin subunit alpha 2b)
- PPP1R37 (protein phosphatase 1 regulatory subunit 37)
- ABCA7 (ATP binding cassette subfamily A member 7)
- ICOSLG (inducible T cell costimulator ligand)
- VPS50 (VPS50 subunit of EARP/GARPII complex)
- NR2E3 (nuclear receptor subfamily 2 group E member 3)
- DRD1 (dopamine receptor D1)
- HECW1 (HECT, C2 and WW domain containing E3 ubiquitin protein ligase 1)
- TRIO (trio Rho guanine nucleotide exchange factor)
- AKAP8L (A-kinase anchoring protein 8 like)
- KCNB1 (potassium voltage-gated channel subfamily B member 1)
- WDR25 (WD repeat domain 25)
- PPP2R3B (protein phosphatase 2 regulatory subunit B''beta)
- LRP4 (LDL receptor related protein 4)
- GRM4 (glutamate metabotropic receptor 4)
- PTPN11 (protein tyrosine phosphatase non-receptor type 11)
- MAF (MAF bZIP transcription factor)
- AKR1B10 (aldo-keto reductase family 1 member B10)
- ZNF76 (zinc finger protein 76)
- LFNG (LFNG O-fucosylpeptide 3-beta-N-acetylglucosaminyltransferase)
- SPOCK2 (SPARC (osteonectin), cwcv and kazal like domains proteoglycan 2)
- CADM3 (cell adhesion molecule 3)
- KDM8 (lysine demethylase 8 (putative))
- ALLC (allantoicase)
- PRO2964
- TNS2 (tensin 2)
- CDH11 (cadherin 11)
- PIP5K1A (phosphatidylinositol-4-phosphate 5-kinase type 1 alpha)
- NUP50 (nucleoporin 50)
- NFKBIB (NFKB inhibitor beta)
- COL11A2 (collagen type XI alpha 2 chain)
- RIMS3 (regulating synaptic membrane exocytosis 3)
- PCSK2 (proprotein convertase subtilisin/kexin type 2)
- LDLRAD4 (low density lipoprotein receptor class A domain containing 4)
- HSD3B1 (hydroxy-delta-5-steroid dehydrogenase, 3 beta- and steroid delta-isomerase 1)
- CHRNB1 (cholinergic receptor nicotinic beta 1 subunit)
- PAPPA2 (pappalysin 2)
- CLPS (colipase)
- HOXA9 (homeobox A9)

Decreased expression (99):
ACADSB, ACBD4, ADCY7, AKAP12, ALG12, ARHGEF6, ARID3B, ASPHD1, ATG16L1, B4GALT2, BAP1, BCL9, C10orf95, CFAP44, CLCF1, CLCN6, CLGN, CLSPN, COL4A5, CST6, DDIT3, DENND4A, DHX35, DPY19L1P1, EFNA3,
ERN2, FAM169A, FANCE, FBXO31, FUZ, GBP2, GLRA1, GPR27, GPX2, GTF3C5, H1-3, H2AC14, H2AC15, H4C3, HPN, IFI6, IFT56, INKA2, INPP5J, IRF1, KANSL1L, KPNA5, LOC390998, LRRC37A3, LSM14B,
MACF1, MAFB, MAP3K1, MGC12488, MSMB, MTCL1, N4BP3, NAA80, NES, NUP42, ODAD2, PCDHA6, PDE12, PODNL1, POMT2, PRSS22, RAB3D, RALGPS2, RFXAP, RHOBTB2, RNF39, SCN1B, SDC3, SERPINE2, SLC25A23,
SLC44A1, SND1-IT1, SRD5A3, STAG3L1, STK25, STRA6, TET3, TGFB3, TH, TMEM53, TNFRSF14, USP27X, XK, ZKSCAN3, ZNF10, ZNF180, ZNF205, ZNF428, ZNF446, ZNF557, ZNF571, ZNF606, ZNF623, ZNF701
